Organism: Homo sapiens
Source: Harmonizome dataset LINCS L1000 CMAP CRISPR Knockout Consensus Signatures
Set type: gene perturbation
Association: gene-gene associations by differential expression of gene A following perturbation of gene B
Measurement: gene expression by L1000 assay

Increased expression (250):
CRYAB, CXCL14, TIMM22, IFI6, ACKR3, MT1E, IFI27, PROM1, SCGB2A2, ADIRF, MAP7, MT1F, HSPB8, AKR1C3, ISG15, MGLL, GPX3, BBX, PLAAT3, VNN1, PLIN2, IFIT1, CLEC3B, NOTCH2NLA, GOLGA8H,
CYBA, SLC38A1, GUCY1A1, PTHLH, IFI44L, RBPMS, HOXC10, MT1X, GSTM3, MX1, PDZK1, MT1M, LGALS1, SLC3A1, JMJD6, KLF6, GUSBP3, HSPA1A, PRKACB, CRIP1, CLU, LPAR1, ALDH8A1, FHL1, CSRP2,
SPINK2, ZBTB20, KLF9, SCGB1D2, DEFB1, PXDC1, MMP1, NFIB, TUFT1, CHEK2, GPR137B, ARHGAP29, KCNJ16, SGK1, WASL, PLTP, MBL2, ZNF160, CRK, SCG5, TSPAN12, RHOBTB3, RHOB, PROCR, TFPI2,
QKI, CXCL8, PLK2, TMEM47, SCRG1, HTRA1, TDO2, MCAM, ABCA8, TENT5A, BMP2, SOWAHC, PAPSS2, RRAGD, LPCAT1, PIP, SYNE1, S100A11, GATM, SNX11, SYNM, FEZ1, CRP, MT1H, DAPK1,
ZNF423, CRABP1, DYNLL1, PCK1, ENPEP, QPRT, CARD10, THBS2, PDGFD, SLC75A1, MT1G, HAUS2, ENPP1, PFN2, ZNF721, MT1HL1, POSTN, HAL, PFKFB3, DAB2, SLC2A10, AKR1C1, AHR, VAMP8, KLHL24,
ARHGEF40, SMURF2, CD36, CP, LCP1, CFH, FST, ATP8B1, AKR1C2, PBLD, CNOT7, PPP1R3C, CTSA, ZNF91, PPP1R14B, LIMCH1, WSB1, MIR22HG, POLR2D, LYPLA1, CTBP2, PAX6, IFI44, GSK3B, SPATA20,
ASS1, TCEAL9, ADGRG6, GLA, ADAMTS1, XIC, TPBG, PRR11, RND3, MN1, TCIM, HOMER3, MYCN, RNASE1, NRCAM, SIK1, FBXW12, SKAP2, EVA1B, EFHD1, FBXO11, HAUS3, NFATC3, TYROBP, AKIRIN1,
ARMCX6, UGT2A3, QDPR, BHMT2, CXCL6, PLEKHM1, UGT2B4, NEAT1, GPNMB, ZIC1, ENPP4, HSD17B2, UGT2B28, TMEM176B, TTC39A, TMEM140, ZNF562, TUBB2A, IRX5, PDE1A, F2R, SLC4A4, CITED2, GALNT6, SFXN3,
THBS4, NOTCH1, GNG11, ANGPTL2, G0S2, FN1, ALDH1A3, SCAF4, RELN, TMSB15A, CD163, RNF115, NR2F6, KRAS, TOB1, TSPAN13, HSPA2, H1-2, AKAP12, RFTN1, ICAM2, PLA2G2A, ANGPT1, IFIT3, BAD,
TSC22D2, ZBTB10, SIX1, ASPA, SCGB2A1, INSM1, TMEM45A, NFAT5, FNDC3B, ZNF329, ZEB2, ADAMTS5, HCLS1, ARMCX3, GOLGA8A, MT2A, MX2, ARG1, SLC2A6, CRYBG3, CAVIN3, AQP1, DDX39A, CD63, ADGRG2

Decreased expression (249):
USP7, NELL2, SIRT3, LEF1, MMP12, SYNGR3, GAPDH, LGR5, KRT15, CEMIP, PRKCA, HLA-DQA1, PGD, KCNN4, PI3, RPS4Y1, VSNL1, CD200, EIF1AY, CD55, TMPRSS2, PUF60, TIMM9, ACP3, MME,
IL27RA, LTF, S100A7, CD2, NFE2L3, SLC5A6, FZD6, RGS10, SERPINA1, TSPAN8, PAK1, GREB1, CEACAM5, KPNA3, SLC16A1, ALOX5, CRYBG1, CHPT1, MNDA, RAD23B, GRIA2, CTSB, CCNB1, UBE2E3, CHST2,
OPN3, NCAPD3, DHCR24, GABRP, RALB, KRT13, MSMB, UQCRC2, SERINC5, ANKS1B, CAMK2N1, TMEM158, CNOT8, POU4F1, DHCR7, ENO2, RLN1, PTGER3, RBMX, SIAH2, NEFH, RAD51C, PIP5K1B, CD27, CYP1B1,
ITGA6, TBC1D4, KDM5D, SLAMF7, GDE1, PSMC3, RPS17, NEK2, EMP1, LTA4H, NCOA4, ARG2, SMYD2, PUM2, CNIH1, SFTPD, STEAP1, CLIC5, CCR2, CCNG1, DCTN4, EIF3M, ZNF185, CLDND1, CD99,
CLNS1A, KRT81, SLC6A14, NCK1, R3HDM1, TGM2, GABBR1, FOXA2, SET, GIMAP4, MAL, SLC4A1, FHOD3, CTSH, LGALS2, SFTPA2, ESD, ATP1A1, AUH, RRM1, GAB2, S100A9, HACD1, ZMYM3, CIAO3,
RPS5, SCNN1A, PSIP1, MKI67, ZFP36L2, IKBKE, UXS1, CCNA2, POU2AF1, KYAT3, SATB2, POLDIP3, FUCA1, TADA2A, CDH1, ELAVL1, SEMA4D, CD48, TMC5, S100A10, CETN2, MRPL33, ETHE1, STK24, CDS1,
COQ8A, IMPDH2, SELL, MPP1, CTNNAL1, GYPC, KLK3, HSPA4, CNN2, EIF3F, CASC3, GIMAP5, IGFBP2, CAPG, AARS1, CD3E, CKAP5, MMP11, FBLN1, PRMT1, PSAP, AZF1, MED22, CHI3L2, AZIN1,
MAPK1, NBL1, PADI2, H1-0, IRF4, MFSD6, C11orf58, GET1, EXOC5, SVIL, TACSTD2, LGALS13, FOXO1, TAL1, SPON1, SEPHS1, IL2RB, ZNF266, COPS4, CHIT1, ASNS, SLC7A11, TTC3, ACTB, EIF4B,
PRKCH, CSTB, PACSIN3, NID1, KLK2, CYP27B1, HOXD10, GANAB, TM4SF1, S100A8, CPOX, RDH11, TSG101, GPA33, KDM1A, VAMP5, HLA-DOB, ALDH5A1, RUBCNL, FCMR, PRF1, CHN1, WNK1, ANXA11, ATP6V1D,
PEX2, HMBS, GIMAP6, SSRP1, CENPF, NPM1, GNG3, SARS1, FGR, DEAF1, TWSG1, CAND1, HEPH, CTNND1, SLC1A5, TGFBR2, SERPINB3, CCNB1IP1, HIRA, PPL, THEM6, SREBF2, NPY, DHRS3

Gene list: TNFRSF4
tumor necrosis factor receptor superfamily, member 4. The protein encoded by this gene is a member of the TNF-receptor superfamily. This receptor has been shown to activate NF-kappaB through its interaction with adaptor proteins TRAF2 and TRAF5. Knockout studies in mice suggested that this receptor promotes the expression of apoptosis inhibitors BCL2 and BCL2lL1/BCL2-XL, and thus suppresses apoptosis. The knockout studies also suggested the roles of this receptor in CD4+ T cell response, as well as in T cell-dependent B cell proliferation and differentiation. [provided by RefSeq, Jul 2008] (NCBI Entrez Gene Database, 7293)
Link: https://ncbi.nlm.nih.gov/gene/7293
